Organism: Homo sapiens
Source: Harmonizome dataset LINCS L1000 CMAP Signatures of Differentially Expressed Genes for Small Molecules
Set type: small molecule perturbation
Association: gene-small molecule associations by differential expression of gene following small molecule perturbation
Measurement: gene expression by L1000 assay

Increased expression (78):
- 1060P11.3
- AKR1C3 (aldo-keto reductase family 1 member C3)
- C1orf115 (chromosome 1 open reading frame 115)
- C7 (complement C7)
- CFB (complement factor B)
- COCH (cochlin)
- COLEC12 (collectin subfamily member 12)
- CREG1 (cellular repressor of E1A stimulated genes 1)
- CSGALNACT1 (chondroitin sulfate N-acetylgalactosaminyltransferase 1)
- CTSA (cathepsin A)
- CTSH (cathepsin H)
- CXCL2 (C-X-C motif chemokine ligand 2)
- CXCL8 (C-X-C motif chemokine ligand 8)
- CYP1B1 (cytochrome P450 family 1 subfamily B member 1)
- CYP51A1 (cytochrome P450 family 51 subfamily A member 1)
- DAPK1 (death associated protein kinase 1)
- DPP4 (dipeptidyl peptidase 4)
- ELANE (elastase, neutrophil expressed)
- F5 (coagulation factor V)
- FABP4 (fatty acid binding protein 4)
- FADS1 (fatty acid desaturase 1)
- FDFT1 (farnesyl-diphosphate farnesyltransferase 1)
- FDPS (farnesyl diphosphate synthase)
- FGF13 (fibroblast growth factor 13)
- FLRT3 (fibronectin leucine rich transmembrane protein 3)
- FOXO4 (forkhead box O4)
- FSCN1 (fascin actin-bundling protein 1)
- GPX4 (glutathione peroxidase 4)
- GRN (granulin precursor)
- H2AC25 (H2A clustered histone 25)
- H2AC6 (H2A clustered histone 6)
- H2BC12 (H2B clustered histone 12)
- H2BC5 (H2B clustered histone 5)
- HMG20B (high mobility group 20B)
- HMGCS1 (3-hydroxy-3-methylglutaryl-CoA synthase 1)
- HMOX1 (heme oxygenase 1)
- HSD17B11 (hydroxysteroid 17-beta dehydrogenase 11)
- IFI6 (interferon alpha inducible protein 6)
- INSIG1 (insulin induced gene 1)
- KCNN4 (potassium calcium-activated channel subfamily N member 4)
- KLHL24 (kelch like family member 24)
- LAMB2 (laminin subunit beta 2)
- LDLR (low density lipoprotein receptor)
- LY6E (lymphocyte antigen 6 family member E)
- MPO (myeloperoxidase)
- NEU1 (neuraminidase 1)
- NFIB (nuclear factor I B)
- NQO2 (N-ribosyldihydronicotinamide:quinone dehydrogenase 2)
- OLFM4 (olfactomedin 4)
- P4HTM (prolyl 4-hydroxylase, transmembrane)
- PAN2 (poly(A) specific ribonuclease subunit PAN2)
- PLCB1 (phospholipase C beta 1)
- PLS1 (plastin 1)
- PMP22 (peripheral myelin protein 22)
- PRAME (PRAME nuclear receptor transcriptional regulator)
- PROM1 (prominin 1)
- RAB31 (RAB31, member RAS oncogene family)
- RARRES1 (retinoic acid receptor responder 1)
- RNASE1 (ribonuclease A family member 1, pancreatic)
- SCD (stearoyl-CoA desaturase)
- SELENOP (selenoprotein P)
- SFXN3 (sideroflexin 3)
- SOX11 (SRY-box transcription factor 11)
- SOX4 (SRY-box transcription factor 4)
- SPARC (secreted protein acidic and cysteine rich)
- SPON1 (spondin 1)
- SQLE (squalene epoxidase)
- STAB1 (stabilin 1)
- TFPI (tissue factor pathway inhibitor)
- TM4SF1 (transmembrane 4 L six family member 1)
- TMEM97 (transmembrane protein 97)
- TNC (tenascin C)
- TOX3 (TOX high mobility group box family member 3)
- TPP1 (tripeptidyl peptidase 1)
- TSC22D3 (TSC22 domain family member 3)
- VCAN (versican)
- WWOX (WW domain containing oxidoreductase)
- YPEL5 (yippee like 5)

Decreased expression (42):
- NGRN (neugrin, neurite outgrowth associated)
- SERPINE1 (serpin family E member 1)
- SORD (sorbitol dehydrogenase)
- MCM3 (minichromosome maintenance complex component 3)
- ID3 (inhibitor of DNA binding 3)
- RHOBTB3 (Rho related BTB domain containing 3)
- CA12 (carbonic anhydrase 12)
- ESR1 (estrogen receptor 1)
- TUBB4B (tubulin beta 4B class IVb)
- FABP5 (fatty acid binding protein 5)
- ZWINT (ZW10 interacting kinetochore protein)
- POLE2 (DNA polymerase epsilon 2, accessory subunit)
- RAP1GDS1 (Rap1 GTPase-GDP dissociation stimulator 1)
- RRM2 (ribonucleotide reductase regulatory subunit M2)
- GBP1 (guanylate binding protein 1)
- F3 (coagulation factor III, tissue factor)
- NRIP1 (nuclear receptor interacting protein 1)
- TCL1A (TCL1 family AKT coactivator A)
- SLC2A1 (solute carrier family 2 member 1)
- RGS4 (regulator of G protein signaling 4)
- MCM6 (minichromosome maintenance complex component 6)
- DICER1 (dicer 1, ribonuclease III)
- EGFR (epidermal growth factor receptor)
- FGFR3 (fibroblast growth factor receptor 3)
- SLC7A5 (solute carrier family 7 member 5)
- CDC42 (cell division cycle 42)
- MYCBP (MYC binding protein)
- CCND2 (cyclin D2)
- GPM6B (glycoprotein M6B)
- CDC25A (cell division cycle 25A)
- PAICS (phosphoribosylaminoimidazole carboxylase and phosphoribosylaminoimidazolesuccinocarboxamide synthase)
- GINS2 (GINS complex subunit 2)
- GALE (UDP-galactose-4-epimerase)
- TUBG1 (tubulin gamma 1)
- GZMA (granzyme A)
- AURKB (aurora kinase B)
- WARS1 (tryptophanyl-tRNA synthetase 1)
- SCGB2A1 (secretoglobin family 2A member 1)
- PLOD2 (procollagen-lysine,2-oxoglutarate 5-dioxygenase 2)
- KRT19 (keratin 19)
- CD24 (CD24 molecule)
- CDH1 (cadherin 1)

Set: BRD-K03449891_foretinib_HS578T_24_h_3.33_um
